Set: CPC009 MCF7 6H-prozac-10.0
Species: Homo sapiens
Database: Enrichr library LINCS L1000 Chem Pert
Set type: genes differentially expressed after treatment with a drug or compound
Resource: https://clue.io/

Up-regulated or higher (44):
- ADAP2 (ArfGAP with dual PH domains 2)
- ADH5 (alcohol dehydrogenase 5 (class III), chi polypeptide)
- ANK1 (ankyrin 1)
- APOC1 (apolipoprotein C1)
- ASCC3 (activating signal cointegrator 1 complex subunit 3)
- ATP6V0E1 (ATPase H+ transporting V0 subunit e1)
- BATF (basic leucine zipper ATF-like transcription factor)
- BHLHE40 (basic helix-loop-helix family member e40)
- CACNA1D (calcium voltage-gated channel subunit alpha1 D)
- CACYBP (calcyclin binding protein)
- CASP10 (caspase 10)
- CASP6 (caspase 6)
- CBFA2T2 (CBFA2/RUNX1 partner transcriptional co-repressor 2)
- CCNF (cyclin F)
- CDC20 (cell division cycle 20)
- CETN2 (centrin 2)
- CHRNG (cholinergic receptor nicotinic gamma subunit)
- COLQ (collagen like tail subunit of asymmetric acetylcholinesterase)
- CYP2A7P1 (cytochrome P450 family 2 subfamily A member 7 pseudogene 1)
- DDX10 (DEAD-box helicase 10)
- DECR2 (2,4-dienoyl-CoA reductase 2)
- DLGAP4 (DLG associated protein 4)
- DSG2 (desmoglein 2)
- FOXC2 (forkhead box C2)
- FUS (FUS DNA/RNA binding protein)
- HEBP1 (heme binding protein 1)
- HLA-F-AS1 (HLA-F antisense RNA 1)
- HLTF (helicase like transcription factor)
- KDM3A (lysine demethylase 3A)
- KLK10 (kallikrein related peptidase 10)
- LAMB4 (laminin subunit beta 4)
- NOTCH1 (notch receptor 1)
- PPIL2 (peptidylprolyl isomerase like 2)
- PROM1 (prominin 1)
- PTGES (prostaglandin E synthase)
- PTPN12 (protein tyrosine phosphatase non-receptor type 12)
- RASGRF1 (Ras protein specific guanine nucleotide releasing factor 1)
- TCF20 (transcription factor 20)
- TMEM106C (transmembrane protein 106C)
- TMT1A (thiol methyltransferase 1A)
- TXNRD1 (thioredoxin reductase 1)
- UGCG (UDP-glucose ceramide glucosyltransferase)
- UTP25 (UTP25 small subunit processome component)
- ZNF473 (zinc finger protein 473)

Down-regulated or lower (19):
- FGA (fibrinogen alpha chain)
- ITGA2B (integrin subunit alpha 2b)
- LEPR (leptin receptor)
- KLK13 (kallikrein related peptidase 13)
- PHC1 (polyhomeotic homolog 1)
- ITGA5 (integrin subunit alpha 5)
- EIF2B3 (eukaryotic translation initiation factor 2B subunit gamma)
- PDE4DIP (phosphodiesterase 4D interacting protein)
- EPHA3 (EPH receptor A3)
- DSC3 (desmocollin 3)
- AGL (amylo-alpha-1,6-glucosidase and 4-alpha-glucanotransferase)
- ITGA6 (integrin subunit alpha 6)
- EID1 (EP300 interacting inhibitor of differentiation 1)
- FTSJ1 (FtsJ RNA 2'-O-methyltransferase 1)
- DDB1 (damage specific DNA binding protein 1)
- FAM234B (family with sequence similarity 234 member B)
- CCND3 (cyclin D3)
- CPNE6 (copine 6)
- CPOX (coproporphyrinogen oxidase)
